Gene set: CPC006 HT29 6H-bi 2536-10.0
Species: Homo sapiens
Database: Enrichr library LINCS L1000 Chem Pert
Set type: genes differentially expressed after treatment with a drug or compound
Resource: https://clue.io/

Up-regulated or higher (117):
ABI2, ACAT2, ACKR4, ACTL8, AGBL5, AK2, AKAP8L, AKR1C2, ALAD, ANXA11, APIP, APOA1, APOE, APPBP2, ARHGAP28, ARPP19, ASGR2, ASH1L, ATP6V0A1, AURKB, BAP1, BCL7C, BRCA2, C1orf116, C5,
CA12, CACNA1D, CACNA1F, CACYBP, CALD1, CAPN10, CAPN9, CCDC59, CCKBR, CCND2, CD2BP2, CD4, CDC45, CDK13, CDK2, CDS2, CEP104, CLEC16A, COL18A1, COL1A1, COX7C, CPA2, CSGALNACT2, CSNK1G1, CYP2C9,
DCAF11, DCLK1, DDX31, DDX52, DHRS12, DMTN, DNMT3L, DSG2, DUSP5, DYRK2, EDEM3, EI24, ELF5, EPOR, ETV2, FAM174C, FAM182B, FBXO24, GET3, GHR, GNAI3, GPR37, GTF2H3, GZMH, H2BC4,
H4C3, HAUS5, HIGD1B, HNRNPA3, IER3IP1, IGFBP1, IGFBP2, INKA2, ITPR1, JUN, KIF15, LAMP2, NAXD, NFIB, NOTCH1, NOX4, ODR4, P4HA2, P4HTM, PPFIBP2, PRKCQ, PTPN22, RAD50, RASA1, RASL12,
RSU1, SKP1, SLC19A4P, SORBS3, ST8SIA3, SZRD1, TAF1A, TAF4, TEDC2, TLCD3A, TMEM97, TRAPPC11, USP1, VWA7, XK, ZNF586, ZNF83

Down-regulated or lower (67):
ABHD17A, ACOT7, ACTR5, ADM, AK2, AKT3, ALX3, ANKHD1, ANKLE2, AOX1, APEH, ARHGAP25, ASPN, ATP6V1D, ATP6V1E1, BAHCC1, BBIP1, CADM4, CCDC15, CCDC33, CCL5, CCNH, CCNT2, CD6, CDK5RAP3,
CEP57, CLK4, CLN5, CNDP2, COPB2, CROCC, CSNK1A1, CTTN, DDIT4, DMAC2L, DOCK6, DPF2, DPP6, DTNA, EHMT1, EPS8, ETV4, EXOSC4, FAM149B1, FEV, GAD1, GATA3, GNA11, GNPDA1, HAVCR1,
HFE, IFNA2, JADE2, MTCL1, NELFB, NOS3, NUSAP1, PCM1, PMP22, PRR15L, PTPRK, RBKS, SH3BP5, SMNDC1, TACC2, TIMM9, TMEM242
